Organism: Homo sapiens
Source: Enrichr library L1000 Kinase and GPCR Perturbations
Set type: genes differentially expressed after knockdown, knockout, mutation or overexpression of the named gene
Resource: https://clue.io/

Up-regulated or higher (300):
PPP1R37, CEBPZ, CST8, CD300C, DLGAP2, DOC2B, SAFB, GUSBP11, LILRP2, FLJ20712, IGHG1, SAXO6, COL4A3, NR1I2, GGA2, OR2F1, LRTM1, ANKMY1, PRELID3A, FGF23, GNL3L, H2BC15, LOC100287590, CACNG5, FOXL1,
SYT5, SVEP1, RPL13, APBB3, KCNA1, CLEC4M, PTGIS, AKR1D1, IGLL3P, LOC51145, CIITA, LOC440792, TAS2R9, ADCK2, YIPF4, FAABTP, KCNMB2, HOXD12, CAPN10, BTN2A3P, PSG7, NPAT, SEMA4F, TTTY2, CRYAA,
BPNT1, ALX3, SEMA3D, LOC400084, XCR1, TBC1D1, ZNF444, ATP6V1H, SQSTM1, EVPL, GRTP1, HTR1A, TEDC2, OR7C1, KCNA5, ARHGAP11A, PLPBP, LDLRAD4, GPR4, GJC1, DIO3, ZNF235, KLF8, ZNF205-AS1, SLC45A2,
FAM174B, CHRNE, PCDHA2, MCF2, VIM, POU6F1, TCF3, SCAND2P, COL14A1, TBX1, MRPS18C, H4C7, KCNA2, MOS, RCVRN, ORAI3, TAS2R13, LOC100294145, NOL10, LIFR, NCOR1, LOC441204, CTC1, NFKBIL1, CLOCK,
RAD51D, GAB1, RAP1GAP, TNP2, TAAR3P, CROCC, NPHP4, CHRNB3, KLHL22, TNS4, ID2B, NPY4R, TEX41, HES2, CDKL5, DMC1, RGS6, GPR27, DCAKD, NRP2, ANGPTL8, ZNF362, CEP135, FBXW10B, NEMP1,
CCDC57, SH3TC2, INPP5B, ZNF221, XYLB, SMARCA5, BAHCC1, IKBKB, ASIP, FBXW4P1, ADAMTSL2, LARP7, MIP, COQ8B, SAGE1, CCZ1, QSER1, HOXA2, EEF1AKMT2, IGHV5-78, PRKAR1B, LATS1, HFE, RAD51, PCDH11X,
ADRA1A, CCL23, ERBB3, LOC257152, PLCB2, PPP6R2, VWA7, INTS1, R3HDM1, ANKLE2, RNF122, TRIM48, PSG1, DENND6B, DHRS12, CNTLN, STAB2, DKFZP434C153, TRPM1, KIAA1654, GRIN2D, KDM8, MGAT4B, LOC100287483, TREH,
PLA2G2E, NFATC1, SLC12A4, SPATA31F2P, EEA1, KHK, POU4F2, WNT6, PSG6, LCAT, RGS12, CCR8, MAU2, RUNX1, MYLK3, PGAP2, POLR2A, FN3K, TOLLIP, KIF26B, MYCNOS, GPR50, FSTL4, CEP164, TOPBP1,
FETUB, SLIT3, DUS4L, TIMM50, FAM13C, TEC, ZMYM6, BAZ1B, TEX261, USP29, H3C1, RRAGC, GUCY2F, SGCD, NKX2-5, LIN37, GABRG3, RASA3, PITPNM3, PVT1, OCM2, MAST2, PRMT7, PSG4, CDK2,
AGXT, LBX1, DOCK5, SZT2, KRT84, TPP1, KLF17P1, OMP, HLCS, PHKG1, NOX3, PCDHB8, FER1L4, SLC26A10P, HOXA4, RECK, N4BP3, PAX3, DELEC1, RPS27A, GRM8, ARMC9, NPPC, PSPN, C2CD5,
FGF3, CCT8L2, RASAL2, RANBP17, ZNF549, CDADC1, MMP19, H4C1, HTR7, FZD8, MC3R, ACADS, SPIDR, TM2D1, EXOSC1, INCENP, IRGQ, MKRN3, RIF1, MTRF1L, TCL6, DPY19L1P1, UNC5C, ERICH1, HGFAC,
SLC24A1, KCNK13, INPP5K, MC1R, CNOT4, WIPI2, CYP2U1, PYGO1, IFNA6, EMX1, TBL1Y, OSBPL2, CRLF2, OR2S2, SHBG, CACNA1C, ASIC2, H3-4, PSG9, DBF4B, NSD3, BEGAIN, FOXB1, OR3A2, GOLGA2P5

Down-regulated or lower (300):
IL3 USP16 HYDIN RPL30 SRF URB1 TIMM8A MXD4 CABP2 DUS2 RPL5 LNPEP CSTF2 OBP2A CAAP1 KCNH1 PDHB CHTOP RBM5 SON ISG20L2 ENTPD2 NRF1 SYT12 REST
SZRD1 ZNF16 LRRC23 CBL ASMT NUFIP1 ARIH2 RPS10 HTT AMELY SPEF1 CD2BP2 SETD4 SLC13A2 GPATCH3 MLH3 AMACR HNRNPUL2 UBE2D1 RIN1 KIR2DS5 MAL KRTAP5-9 TRGV5 DYNC2I1
CCN2 RAB35 RPLP0 RBM23 FBXO22 HOXC11 WDR59 SOS2 DNAJA3 BTNL3 PRKCG GGTLC2 PTPN11 CLASP2 EXT1 RSRC1 FOXE3 PHLDB1 SLC16A8 MAP2K5 MARK2 ONECUT2 DUS1L CCDC51 TMCO1
CCL16 CENPO RPL41 SEMA7A SIRPB1 KLK15 FARS2 TTC38 BANF1 CD68 ZNF821 MOB1A NGDN PTPN21 SLC15A1 DKKL1 KRT19P2 EFCAB6 FAM110D NUP155 BAG5 USP5 RNF40 GNL3LP1 SLC41A3
ZNF174 TOMM40 CELF1 GEMIN6 LENEP SNRNP35 CASP3 RPL23A NDUFAF5 BEST1 PRKN ATG12 GAPDH SETD2 PDCL SLC4A5 KIR2DL1 AKAP4 PXN PARP3 CCDC9 SRCAP ALKBH4 TAGLN MIS18A
FRMD8 RND3 DKC1 RRP1B ZC3H11A RPL32 SDHB ZFHX4 TFAM ALG12 CAPN11 ELL2 CTDSPL TBC1D29P APOOL PMF1 WDR74 NRXN3 RPS3A LY6G6E FASLG SLC35B1 PHF8 CRYBB2P1 GNAT1
RPS23 COX10 TPI1 DR1 APPBP2 NYX PCIF1 SIKE1 EFNA5 KDM4A ZNF35 CT62 ZNF646 SPDEF KCNIP2 RUNX2 NPR2 GMEB1 UQCRC2 KBTBD4 EXTL3 LTN1 GPATCH4 MTMR8 DDO
TYW2 GABRR2 COQ6 ZBP1 PSMD2 ADCYAP1R1 ATG10 PRKAA1 KRR1 GTF2A1 LTA MRM1 RABL3 COMMD10 UBA3 USP2 FAM120A L2HGDH PFN1 HAP1 RAD54L2 RFX7 ARFIP1 RAF1 LPCAT3
ARHGEF10 SCIN RPS15A PGRMC1 ERC2 JUN PXDN HEYL MRPL4 ZKSCAN5 CPS1-IT1 KCNK7 SP2 IST1 KCNH4 DDX28 MTMR6 SNTB2 BRPF1 IP6K2 LINC01711 CLIC4 NSFL1C PPAN FABP2
PIGL NFKBIB RAB1B PABPN1 AVPR2 CMKLR1 DNAAF8 HTR6 POU3F1 ZSCAN2 C5AR2 MED6 HTR1D H2AP PPP4R2 LGALS13 RNF4 JMJD6 OCLM AVPR1B EMC3 ZNF839 WWP2 ULK4 ATF6B
ACO1 KRT37 PSMB5 COLQ TM9SF1 CCNT1 SLC66A3 MTMR12 RPSA ADGRE3 MAP4K5 RPS4X CNGB3 ONECUT1 ZNF609 SOCS3 BECN1 RBM4 LYZL6 OSBPL10 COQ3 PCDHGC3 CDK5RAP1 TUSC2 HDC
RPL39 ENOX2 C12orf43 MPL CDKN2A ATP6V0A2 MED4 PSMD6 UBE2O KIR2DS3 MUS81 LYPLA2P1 USP19 ZNF3 KIR2DS1 PSKH1 CCN1 NEU2 TADA3 BAP1 TDRD1 TBC1D22A NOC4L NMT2 RPS18

Gene set: TTK knockdown 96h HA1E
